# CPC006 SW948 6H-fk506-22.2

Organism: Homo sapiens
Source: Enrichr library LINCS L1000 Chem Pert
Set type: genes differentially expressed after treatment with a drug or compound
Resource: https://clue.io/

Up-regulated or higher (47):
- ACVR1B (activin A receptor type 1B)
- ADH5 (alcohol dehydrogenase 5 (class III), chi polypeptide)
- AICDA (activation induced cytidine deaminase)
- APEH (acylaminoacyl-peptide hydrolase)
- ARHGAP26 (Rho GTPase activating protein 26)
- ASB4 (ankyrin repeat and SOCS box containing 4)
- ASRGL1 (asparaginase and isoaspartyl peptidase 1)
- ATP8A1 (ATPase phospholipid transporting 8A1)
- BCAS3 (BCAS3 microtubule associated cell migration factor)
- BCL2 (BCL2 apoptosis regulator)
- C5 (complement C5)
- CA14 (carbonic anhydrase 14)
- CAT (catalase)
- CBLL1 (Cbl proto-oncogene like 1)
- CD44 (CD44 molecule (IN blood group))
- CDHR1 (cadherin related family member 1)
- CDK10 (cyclin dependent kinase 10)
- CENPN (centromere protein N)
- CLCA2 (chloride channel accessory 2)
- CLN8 (CLN8 transmembrane ER and ERGIC protein)
- CNOT8 (CCR4-NOT transcription complex subunit 8)
- CPNE6 (copine 6)
- CRTC3 (CREB regulated transcription coactivator 3)
- CRY2 (cryptochrome circadian regulator 2)
- DPF2 (double PHD fingers 2)
- ECEL1 (endothelin converting enzyme like 1)
- ERLIN1 (ER lipid raft associated 1)
- FAM234B (family with sequence similarity 234 member B)
- GRID2 (glutamate ionotropic receptor delta type subunit 2)
- GYG2 (glycogenin 2)
- HEY1 (hes related family bHLH transcription factor with YRPW motif 1)
- IFI44L (interferon induced protein 44 like)
- INF2 (inverted formin 2)
- KCND3 (potassium voltage-gated channel subfamily D member 3)
- LOX (lysyl oxidase)
- MAP2K2 (mitogen-activated protein kinase kinase 2)
- MVB12B (multivesicular body subunit 12B)
- NCK1 (NCK adaptor protein 1)
- ORC1 (origin recognition complex subunit 1)
- PDLIM4 (PDZ and LIM domain 4)
- PKP3 (plakophilin 3)
- PPP1R7 (protein phosphatase 1 regulatory subunit 7)
- PTPN21 (protein tyrosine phosphatase non-receptor type 21)
- SNCA (synuclein alpha)
- STX1A (syntaxin 1A)
- TEX10 (testis expressed 10)
- TRIM13 (tripartite motif containing 13)

Down-regulated or lower (27):
- KIAA0319L (KIAA0319 like)
- SCAND1 (SCAN domain containing 1)
- PPID (peptidylprolyl isomerase D)
- ST7 (suppression of tumorigenicity 7)
- NALF2 (NALCN channel auxiliary factor 2)
- CHRNG (cholinergic receptor nicotinic gamma subunit)
- SOX11 (SRY-box transcription factor 11)
- NR4A3 (nuclear receptor subfamily 4 group A member 3)
- ALX3 (ALX homeobox 3)
- CUL9 (cullin 9)
- HOXB8 (homeobox B8)
- NRF1 (nuclear respiratory factor 1)
- RAB11B (RAB11B, member RAS oncogene family)
- YRDC (yrdC N6-threonylcarbamoyltransferase domain containing)
- BMP3 (bone morphogenetic protein 3)
- AP3S2 (adaptor related protein complex 3 subunit sigma 2)
- PTPN13 (protein tyrosine phosphatase non-receptor type 13)
- ABCF3 (ATP binding cassette subfamily F member 3)
- IGFBP1 (insulin like growth factor binding protein 1)
- RPL39L (ribosomal protein L39 like)
- GNPAT (glyceronephosphate O-acyltransferase)
- ECPAS (Ecm29 proteasome adaptor and scaffold)
- FOXG1 (forkhead box G1)
- DSG2 (desmoglein 2)
- DPT (dermatopontin)
- AADAC (arylacetamide deacetylase)
- EPAS1 (endothelial PAS domain protein 1)
